Organism: Homo sapiens
Source: Harmonizome dataset CMAP Signatures of Differentially Expressed Genes for Small Molecules
Set type: small molecule perturbation
Association: gene-small molecule associations by differential expression of gene following small molecule perturbation
Measurement: gene expression by microarray

Increased expression (100):
ACACB, ACRV1, AP1S1, APOE, ARHGEF10, ASAP3, BHLHE40, C19orf73, CASP1, CCNK, CD1A, CD58, CDH10, CDON, CFHR4, CHRNA10, CHST5, CLCN4, CLCN6, CWF19L1, CYTH1, DMBT1, DNASE1, DSC2, EGR1,
ELAC2, ELSPBP1, EMX1, EPX, F11, FGF23, FLJ11292, FLT3, FZD9, GPC1, GPR3, HGF, HLA-DMB, HLA-DQB1, HTR1F, ICAM1, IKZF1, IL22, INA, ITIH2, KCNN1, KRT17, LONP2, MCAM, MED20,
MGC2889, MIA, MMRN2, MYOZ1, MZF1, NDRG2, NFATC1, NNAT, NRL, NT5M, NUDT7, OGA, OGFR, PCDHGA10, PDE12, PDZK1IP1, PIP5K1A, POLL, PPP4R4, PRKCI, RAPGEF5, RHEB, RNF126P1, RUNX1, S100A7,
S100A8, SEMA7A, SERHL2, SFRP5, SH3TC1, SKI, SLC2A9, SLC34A1, SLC9A5, SPHK2, SPTLC2, SULT1B1, TBXA2R, TMC5, TNS1, TNXB, TRPM3, TSNAXIP1, UPK3B, VARS1, VPS13D, WHRN, WSB1, ZNF154, ZNF770

Decreased expression (99):
FBXL15, HSD17B1, ROBO1, PLCB3, PTDSS2, ZNHIT2, CLGN, ITGA3, GADD45G, WLS, DUSP2, TMA16, RIN2, PARD6B, C5AR2, TRMT2B, PCDHB3, HERC6, KLF11, XRCC2, GSTCD, EFHD2, RNF43, RAB5B, SNHG20,
MAFB, SIRT6, MXD3, COL9A2, SLC12A8, HAUS6, FAM86C1P, USB1, CAPN15, SUZ12P1, MGC12488, ZNF219, UBQLN4, GUSBP3, MTHFSD, CEMIP, CTDP1, GMPR, ZNF329, H2AC8, ABHD17B, MAP3K6, TMEM53, CALCOCO1, NDST2,
TMEM254, BCL11B, LARP6, ALPK1, MYL12A, TNFRSF11A, GINS4, MACF1, KBTBD11, MTCP1, GLS2, SLC2A6, STXBP2, ACADSB, LRRC20, ATP13A2, ALKBH4, CAPN1, PLEKHB1, SMARCD3, KRT13, ZNF701, S100A4, GUF1, ZNF324,
STK25, OGFRL1, ZNF721, NRTN, TRIM8, ABHD18, CNNM1, RPS14P3, DGAT1, PNPLA6, SERPINF1, SECTM1, CGA, IL12RB1, PADI2, POMT2, ZNF552, TMC7, OTUB2, VASH2, PROS1, CD151, CHKB, ZNF652

Gene set: biotin-3289
